Organism: Homo sapiens
Source: Harmonizome dataset LINCS L1000 CMAP Signatures of Differentially Expressed Genes for Small Molecules
Set type: small molecule perturbation
Association: gene-small molecule associations by differential expression of gene following small molecule perturbation
Measurement: gene expression by L1000 assay

Increased expression (79):
CDKN1A, RNF128, DDB2, GRN, FABP4, ITGA3, PNKP, ALDH1A3, JAG1, GSN, DDIT4, TGFB1, CD9, ETHE1, DUSP4, TPM2, SH3YL1, LGALS4, PYCARD, RTN2, TIMP1, DEFA5, GATA2, CLC, DUSP3,
GADD45A, SPINT1, FLNA, SMAD3, IGL, ID4, TSC22D3, SDC4, STON1, BHLHE41, GATA6, F11R, MAF, IRF7, PIK3C2B, 1060P11.3, RAP1GAP2, CAMK2N1, FOSL1, CYP3A5, PLXNB2, ANXA4, ENC1, SPINK1, MVP,
TP53TG1, EPHA2, NELL2, NEFL, CORO1A, SOX9, CCND2, ACADVL, KCNJ16, SLC24A3, TPP1, IER5, DKK3, GJA1, ALOX5, EPAS1, ATP1B1, SST, SRGN, OBSL1, FDXR, SULF1, KRT7, PDGFA, LOC100505650,
RNF19B, ARL4C, VAMP1, BTG2

Decreased expression (89):
- CLIC4 (CLIC family member 4)
- PER2 (period circadian regulator 2)
- CCNA2 (cyclin A2)
- EIF4B (eukaryotic translation initiation factor 4B)
- HSP90AA1 (heat shock protein 90 alpha family class A member 1)
- PAICS (phosphoribosylaminoimidazole carboxylase and phosphoribosylaminoimidazolesuccinocarboxamide synthase)
- SPAG5 (sperm associated antigen 5)
- EZH2 (enhancer of zeste 2 polycomb repressive complex 2 subunit)
- AURKA (aurora kinase A)
- PROM1 (prominin 1)
- SLC39A8 (solute carrier family 39 member 8)
- NRIP1 (nuclear receptor interacting protein 1)
- RFC3 (replication factor C subunit 3)
- NMU (neuromedin U)
- TSPAN13 (tetraspanin 13)
- BUB1 (BUB1 mitotic checkpoint serine/threonine kinase)
- HACD3 (3-hydroxyacyl-CoA dehydratase 3)
- ANP32E (acidic nuclear phosphoprotein 32 family member E)
- BLMH (bleomycin hydrolase)
- HOMER2 (homer scaffold protein 2)
- CDC6 (cell division cycle 6)
- UGCG (UDP-glucose ceramide glucosyltransferase)
- SMC4 (structural maintenance of chromosomes 4)
- ADI1 (acireductone dioxygenase 1)
- SHCBP1 (SHC binding and spindle associated 1)
- PRC1 (protein regulator of cytokinesis 1)
- KIF11 (kinesin family member 11)
- ENPP2 (ectonucleotide pyrophosphatase/phosphodiesterase 2)
- CHD1 (chromodomain helicase DNA binding protein 1)
- CP (ceruloplasmin)
- SFRP1 (secreted frizzled related protein 1)
- SERPINA3 (serpin family A member 3)
- STK39 (serine/threonine kinase 39)
- MT1E (metallothionein 1E)
- TBC1D9 (TBC1 domain family member 9)
- FABP5 (fatty acid binding protein 5)
- DTL (denticleless E3 ubiquitin protein ligase adapter)
- IER3 (immediate early response 3)
- TNC (tenascin C)
- FMO2 (flavin containing dimethylaniline monoxygenase 2)
- CEP55 (centrosomal protein 55)
- LPL (lipoprotein lipase)
- TOP2A (DNA topoisomerase II alpha)
- MCM10 (minichromosome maintenance 10 replication initiation factor)
- CENPF (centromere protein F)
- SERPINA6 (serpin family A member 6)
- DLC1 (DLC1 Rho GTPase activating protein)
- SIAH2 (siah E3 ubiquitin protein ligase 2)
- RHOBTB3 (Rho related BTB domain containing 3)
- ATAD2 (ATPase family AAA domain containing 2)
- PBK (PDZ binding kinase)
- ESR1 (estrogen receptor 1)
- NCAPG (non-SMC condensin I complex subunit G)
- IRX5 (iroquois homeobox 5)
- FOLR1 (folate receptor alpha)
- HMMR (hyaluronan mediated motility receptor)
- CENPU (centromere protein U)
- KIF15 (kinesin family member 15)
- KIF20A (kinesin family member 20A)
- DDX10 (DEAD-box helicase 10)
- ORC6 (origin recognition complex subunit 6)
- CDKN3 (cyclin dependent kinase inhibitor 3)
- TTK (TTK protein kinase)
- MAD2L1 (mitotic arrest deficient 2 like 1)
- POLE2 (DNA polymerase epsilon 2, accessory subunit)
- CKS2 (CDC28 protein kinase regulatory subunit 2)
- PCOLCE2 (procollagen C-endopeptidase enhancer 2)
- DLGAP5 (DLG associated protein 5)
- GTSE1 (G2 and S-phase expressed 1)
- ZWILCH (zwilch kinetochore protein)
- SLPI (secretory leukocyte peptidase inhibitor)
- MCOLN1 (mucolipin TRP cation channel 1)
- CTSC (cathepsin C)
- VAT1 (vesicle amine transport 1)
- GABPB1 (GA binding protein transcription factor subunit beta 1)
- PLK1 (polo like kinase 1)
- BIRC5 (baculoviral IAP repeat containing 5)
- TIMM9 (translocase of inner mitochondrial membrane 9)
- ASPM (assembly factor for spindle microtubules)
- GINS2 (GINS complex subunit 2)
- CENPA (centromere protein A)
- GGH (gamma-glutamyl hydrolase)
- CA12 (carbonic anhydrase 12)
- SLC19A2 (solute carrier family 19 member 2)
- MMP9 (matrix metallopeptidase 9)
- MT1X (metallothionein 1X)
- KIF14 (kinesin family member 14)
- CXCL12 (C-X-C motif chemokine ligand 12)
- CHPT1 (choline phosphotransferase 1)

Set: BRD-K08547377_-666_MCF7_24.0_h_10.0_um
